Organism: Homo sapiens
Source: Harmonizome dataset NIBR DRUG-seq U2OS MoA Box Gene Expression Profiles
Set type: drug perturbation
Association: gene-drug perturbation associations by differential expression of gene following drug perturbation
Measurement: gene expression by RNA-seq

Increased expression (183):
GAPDH LGALS1 TIMP1 RPL28 LMNA LSM7 ROMO1 KRT17 RPS15 PAFAH1B3 NDUFA11 CDC20 FAU COX8A UBC PHPT1 GSTP1 NDUFA13 TBCB RPL31 SSR4 BLVRB MVP HSD17B10 RPS5
NDUFA3 TUBB RPL18A UQCR11 OAZ1 RPLP2 NAA38 SNRPD2 C12orf57 EIF5AL1 TPM2 COX6B1 NDUFB10 RABAC1 S100A6 PSMB3 GSDMD GADD45GIP1 IDH3G PCOLCE PTOV1 SNRPA TRAP1 IMPDH2 PPDPF
FIBP POLR2L HSPB1 PTRHD1 RPL18 MRC2 SNRPB BSG OLFML3 PKMYT1 MFAP2 PEX14 COX5B ATOX1 CALR SELENOW PRAF2 MANBAL SLC3A2 SPATA33 RPL37A NDUFS7 TNKS2 SCAND1 RPP21
RPS27 APEH SSNA1 HMGA1 ATP5ME SNX8 EIF3G DDIT4 AURKAIP1 RUVBL2 AP1S1 SEC61A1 ADRM1 ELOB ZSWIM8 TUFM PRRX2 WASF2 METRN PSMB6 PRPF8 DPM3 MICOS13 ERGIC3 CRTAP
CIB1 NDUFB7 CNFN TAGLN2 NCSTN BCAR1 MT3 ASPSCR1 GALE EIF6 GPC1 CCT7 DHX37 SHISA4 CSNK2B TAGLN TIMM17B VPS28 MAP1S NDUFA9 MICALL2 TIMM50 RBM38 MYPOP ASL
UBB MSRB1 GET3 SF3B6 MAGED2 ITGAM ADSL ZNRD2 IFI16 MMP14 HYAL2 TMEM109 RPS6KB2 PSKH1 POLD2 CCDC167 SLC25A6 PLOD1 EXOSC4 ECI1 CTSD RMND5B TMBIM6 SPANXB1 TPGS1
RHOG SMARCD2 MTA3 PIH1D1 CARM1 NPLOC4 IRF6 KEAP1 CAVIN1 PLEC PPP4C TIPE1 GSTO1 MAP7D1 AP2S1 DOK7 KLHDC3 RAD9A TK1 ISG15 NDUFV3 CST2 COPZ1 PSMD1 MLF2
POLR2J TRAF7 RASSF7 TKT CENPB YIF1A MRPS9 SCO2

Decreased expression (517):
HNRNPAB, TAF7, NDUFAF8, PNMA1, PABPC4, PLPP4, MRPL9, MUS81, DHRS2, PDZD11, RPL14, GPX8, MTCH1, MAGEA3, RBM3, HNRNPD, ACTG1, POLR1A, C8orf88, TELO2, RPL3, CAMK2N2, LRRC37B, PTDSS1, RTF2,
NCK2, TPM1, EIF1, SRSF5, MRM2, SUMO2, BCCIP, LRIG3, ATF6, RPS17, PPARA, TAF13, C1orf216, SLC39A14, PVR, CDK6, SRSF3, CLPTM1L, MED12, ATP6V0C, ATP5PF, MAGEA4, ADIPOR1, PPIA, SSRP1,
TIMELESS, POTEF, CSRP2, EIF4G2, OSTC, ALDH3A2, BTN3A3, HRNR, ZSCAN18, HSBP1, DNMT1, C1orf122, VPS72, PCLAF, RPS12, HBEGF, PRAME, COTL1, TMEM98, LAMTOR5, KIF4A, SNRPC, SNX5, UBL4A, RRP12,
EEF1A1, RPL27A, GPAT4, MYO19, RPS8, KRT10, MCM3, MBD5, RPL34, ARPC2, TFRC, PPIF, PTS, ERC2, KTN1, TARDBP, DYNLT1, SPPL2A, ORMDL1, ITGB1BP1, CDK4, TAF9, ZNF655, CLEC16A, NCBP2AS2,
DDX54, CFDP1, TMSB4X, FEN1, STMN1, RPL11, TRA2A, YWHAH, SEH1L, SPARC, HNRNPR, TFDP1, UMAD1, RPL7A, LIN7C, MYO18A, SRSF9, HAGH, NENF, PATL1, COA3, MAP3K4, GTF2E2, DHX38, MSRA,
BATF3, ABCD4, PDE2A, RAB43, TMED10, TIMM21, RFC4, CTNNAL1, CTSB, MSANTD3, TIMM9, KCNN4, MSH2, ALDH2, IPO11, DCAF16, RPS20, CYTH3, CENPW, NUDT16L1, RFTN1, JTB, CERK, SVIP, ERH,
GBA2, POLR1E, RPL4, ALPK2, DUT, PLEKHG4, NSMCE3, ATP6V1G1, FTH1, NBEAL1, SRGAP2, SYS1, HNRNPDL, CDK5RAP3, SRP14, CKS2, SS18L1, COMMD6, FOSL2, RXYLT1, TMED3, PFDN1, ESYT1, PSMG3, MRPL48,
RPL30, TOMM34, SELENOK, N4BP1, EML4, ATN1, TPT1, PTCD3, APMAP, MRPS27, TPI1, KAT6A, LEPROT, TBC1D14, PSMD8, WBP11, ANAPC7, PYURF, TMA7, RPS6, FTSJ3, SFPQ, TRIR, PPA1, CCT5,
RPAP2, TWIST2, RPL6, TNFAIP8L2-SCNM1, IFFO2, FAM241B, NPM1, PRDX3, MRGBP, ENOPH1, WRNIP1, TADA3, MPLKIP, SIN3B, TRIP12, MARK3, DBI, NDUFS1, EIF2S1, IST1, SHB, RPS27A, ZC3H18, ARL3, RFX5,
NFKBIA, CHCHD4, EMC4, ZSCAN29, U2SURP, COA4, NCOA3, SMIM10L1, TIMM23, LYPD1, MOB3A, MPC1, ARMC10, TMEM219, EIF4B, RRAD, MRPS7, TUBB6, TTC9C, RAB26, PXMP2, PDIA6, GNB1, ACACA, COX7A2,
LARP6, RPL17-C18orf32, RCOR3, SH3RF2, RELB, NOL11, TGFBRAP1, QDPR, RPL9, CDS2, COMMD7, MRPS2, WASHC5, ENAH, RNF7, AHCY, FANCC, EBNA1BP2, CDH13, HNRNPM, HMGN4, NCBP2, SDHAF3, CALD1, FTSJ1,
CHCHD1, CCNQ, HNRNPA1, PSMB5, RSL24D1, MCL1, MAPRE1, IQCB1, USP48, NME1-NME2, TSEN2, POLE, LGALS8, ACKR3, PI4KA, ZNF250, SIRPA, XPO6, ACSL3, FUCA2, MLH1, CIAO3, IL27RA, NECAP2, RPL27,
SOD2, CNDP2, RPS23, TCFL5, COX7C, RPL12, CELF1, SCHIP1, HOXC10, ACTN1, RACGAP1, GRK3, GID8, ZMAT2, SMARCA5, GLI3, PIGW, KIF26A, NUDCD2, PDE10A, RPS27L, LSM1, ZNF695, NAGPA, DDX41,
TRA2B, PEA15, CMTM3, FHL2, KRIT1, XPC, CHCHD2, UTP6, SRRD, BLM, SOD1, SRPK2, CRTC1, RPS28, HCCS, TTF2, CDKN3, COL6A1, SVBP, SELENOT, P4HA2, DHODH, UBAC1, NME6, KCNMB4,
BRK1, PARK7, SEC61G, RPS11, MRFAP1, RGS9BP, NDC1, ZNF266, SMAD3, SF3B1, GNAS, ANKS1A, PSMF1, PACSIN2, SPATS2L, GTF2H4, CDK13, SPG21, RRAGA, YY1, ZNF16, EIF5, CTTNBP2NL, VSIG10, PBX3,
RPL23, SAC3D1, FECH, GPN1, IRAK1, GINS2, DGUOK, DHRS7B, WARS2, CALCOCO1, DROSHA, SEC62, LAMTOR2, CHD1L, USP1, C8orf58, ATP6V0E1, DYNC1H1, CCNY, TMEM41B, TSPAN5, GTF2H5, MYEOV, PABPC1, SRSF10,
ACYP1, YBX3, TXNL1, EIF2S2, RBM17, RAB18, CAP1, TGFB2, SGPL1, ZC3H15, MACF1, RMI2, TBC1D13, TCEAL2, AFG3L2, BRD9, CDPF1, CDC23, CYCS, UQCRH, RRAS2, TLN1, NCOR1, NME2, FBXO7,
WDR45B, HINFP, IER2, S100A10, CD99, RMDN3, SCRN1, OAF, DDX17, JPT1, COPS2, CTR9, MBTPS1, EZHIP, BNIP3, UNG, TOP1MT, HNRNPC, RSAD1, PAPSS2, ZNF133, GHITM, PRCC, MAT2A, PIM3,
SPRYD3, ZDHHC7, LAPTM4B, SIVA1, KLHL7, NUDT5, MRRF, MRPL43, PNO1, SPIDR, AMOTL2, MYH10, VIM, SRSF4, GOLPH3L, CHMP1B, WBP1L, PTTG1IP, ANKRD11, C14orf119, ARHGAP11A, KDM1A, CTSL, EIF2B1, PGK1,
ASH2L, NAT10, GRB10, SELENOH, TRIM44, SNAPC1, TSC1, DNMT3A, ZNHIT3, VMA21, MED28, RNF38, COX10, POLA2, OCIAD2, INPP4A, SLC39A4, PSMC5, HNRNPA2B1, MAGEF1, LDB2, MPHOSPH6, TAX1BP1, EIF2AK1, UBLCP1,
RANBP9, DNAJC19, TMEM43, HOXB3, CYTL1, SND1, FAM168B, KSR1, TOMM7, BNIP3L, FAM204A, DYNLL1, OSBPL10, LYRM4, DDB2, USP21, NRBF2

Gene list: BE-38-UW72_1uM
Dose=1uM (Novartis)
